Organism: Homo sapiens
Source: Harmonizome dataset LINCS L1000 CMAP Chemical Perturbation Consensus Signatures
Set type: small molecule perturbation
Association: gene-small molecule associations by differential expression of gene following small molecule perturbation
Measurement: gene expression by L1000 assay

Increased expression (185):
DYNC2LI1, GCFC2, APOLD1, RHOQ, BIN3, MAP4K3, ST20, BDH2, CREB5, NUP93, CCN4, ACVR1, FGFR1, NR2C1, PDE1A, SLC12A7, CCN2, MAST4, MMP2, C1orf54, LPAR1, LRRC17, SULT1C2, PDGFRL, ZNF423,
CTSK, FZD1, SHLD2, TNFAIP6, TM4SF1, MRPL52, COQ7, CCNJ, NOP14, TACC2, PPP3CC, MBD1, MAB21L1, KRT1, ICAM2, CXCL14, CCDC25, PLIN2, ADAMTS5, DRAM1, TRDMT1, LSM5, AGMAT, TTC28, ALG13,
AGA, SEC31B, UTP14A, FBXW4P1, STEEP1, MCUR1, POP5, TBX3, LRCH3, ENTPD4, GALNT6, GUCY1A2, BATF3, UPK3A, GOLT1B, LXN, POLA1, FAM174B, DDO, SRPX2, H2BC3, ANPEP, SPRY2, NBAS, ACADL,
SUPT7L, ANK2, RDH14, ASAH1, NEU2, P3H4, FBXW4, MDK, GSTCD, SLC25A16, SAP30BP, CNOT2, WDR45, SERPINB1, RUNX1, RIPK1, REV1, KLHDC4, NT5M, FBLN2, TMCC1, TGFBRAP1, SALL1, WDR19, ZNF639,
HHAT, SMAD3, ZBTB24, MEAF6, DNASE1L1, PDLIM4, SNUPN, CA5B, TRMT61B, TGFB3, TLE1, SLC44A4, CD34, SF3A3, DUSP6, MFAP4, STAT5A, KIN, CRY1, CRIP1, DNAJC10, NOX4, PSMC3IP, MEOX2, LRCH1,
TMEM140, RPP30, COX11, MSANTD2, PQBP1, SAMD4A, PLGRKT, HGSNAT, TPK1, RPL23AP32, NIBAN1, ZIC1, ZBTB20, PIGG, FAM204A, TOMM34, VEGFD, TLCD3A, PSMB10, INTS9, ABCC4, PNMA2, ZSCAN18, LIPT1, NDE1,
PHC2, COA3, TMEM208, CXCR4, WDR43, ANKRD28, GSTO1, NAT8B, LRP2, ALMS1, ZNF593, BABAM2, SCCPDH, C1orf21, DUSP5, IGF1R, DCAF1, NPHS1, TAC1, RAB40AL, UNC50, MRPS30, PSME3IP1, METTL9, EOGT,
ABCA5, PTGIS, ZMAT4, HK2, PANX1, AKAP8, ZNF91, SPON2, TMEM267, NOC3L

Decreased expression (232):
PRKACA, RXRA, PEG3, NOTCH4, SLC1A1, GLS2, CLEC4M, PIK3R2, POLDIP3, PLPPR2, ATP6V1A, GNG3, PTPRJ, ILK, KCNQ1, CDK5R1, DENND1C, GRHL2, GSTM2, NCAPD2, VSNL1, ROCK1, OSBPL11, GPRIN2, PKMYT1,
RPS6KB1, ADRA1D, DGCR11, MYO5A, TEX2, CALM3, TLN1, GTF2A1, GRB2, TACR2, SSBP3, GSTM1, UGT2B15, GPM6A, RRAGA, CBL, CETP, PEA15, PON1, MAPK8, SCARB1, CD82, PIP5K1A, CD81, CCL23,
DHX32, PBX3, IGSF3, MED20, GFUS, CNTNAP1, CTSD, ODF1, GAD2, GPC1, SERPINB10, SAC3D1, FCN3, UBE2Q1, HDAC2, KCNE2, PTAFR, UGT2B17, FCN2, NCBP1, CD4, GLE1, SERPINB2, GART, ANKS1B,
SLC35E2B, GCDH, CBS, GIPC1, SLC6A16, FUT9, P2RY10, RAC2, DCAF15, OAZ2, PAK4, RPS6KA4, PDE8B, SERPINA4, PILRA, ADAM5, ALS2CL, NAPA, GFRA4, ILF2, FBXO41, LRRC8D, TYRO3, PITPNM1, ATP6V0D1,
TOMM40, IGFBP3, SMCP, KLHL11, GIPR, CR2, ONECUT1, CBX6, COTL1, BMP15, HABP2, CSNK1G1, KCNB1, PKD1, CFL1, GCNT4, ARRB2, XRCC6, GNAO1, RAD21, STXBP5L, GANAB, ADAM15, CCT8, TMED9,
PTCRA, MOSPD3, C22orf46P, APBB1IP, SYPL1, CMPK1, YBX3, ZIM2, SHC1, TCF20, C8B, RIPK4, API5, KIDINS220, SCN2A, CYP2E1, EREG, CAMK2G, SRPK3, CBLC, DRD5, RAB6A, TNNI3, CD5L, ESRP1,
CD44, ATP10D, USF2, DYSF, AKAP6, ATP8B3, KMT5A, MTMR4, RPL3, KIFC1, PPP6R1, KRT24, PTBP3, C1orf105, RUBCNL, ELK1, TAB1, MEST, CKAP5, SCUBE3, UBE2S, APLP1, FOXL2, PAX9, TPD52L1,
DHX9, BMPR2, VIPR1, VCP, POTEKP, BAAT, UBE2G1, ETNPPL, SAE1, EIF4H, PON3, HSPB3, PRUNE1, STEAP3, FCMR, PJA2, TMOD3, GFI1, EML2, TBC1D29P, CDK9, KDM5B, TP73, LIMS2, RAD23A,
LRRC75B, CYP1A2, IL10RB, SLC7A4, DOC2B, ATRNL1, GPSM3, STK4, GPR183, CLPTM1, CARS1, TJP1, RAD23B, FUT1, ATP4B, B4GALT1, SCAMP2, STAT2, SRY, LRRC59, HLCS, TARDBP, REPIN1, PDHA2, PITX1,
RSU1, CAPN1, HPS5, GABBR2, LILRB1, CSDC2, LMTK2

Gene set: BRD-K10105458
